Organism: Homo sapiens
Source: Harmonizome dataset Carcinogenome Chemical Perturbation Carcinogenicity Signatures
Set type: small molecule perturbation
Association: gene-small molecule perturbation associations by differential expression of gene following small molecule perturbation
Measurement: gene expression by L1000 assay

Increased expression (31):
- ABCC5 (ATP binding cassette subfamily C member 5)
- FZD7 (frizzled class receptor 7)
- UBQLN2 (ubiquilin 2)
- RELB (RELB proto-oncogene, NF-kB subunit)
- PPARG (peroxisome proliferator activated receptor gamma)
- BIRC2 (baculoviral IAP repeat containing 2)
- ADRB2 (adrenoceptor beta 2)
- CARMIL1 (capping protein regulator and myosin 1 linker 1)
- P4HTM (prolyl 4-hydroxylase, transmembrane)
- GSTZ1 (glutathione S-transferase zeta 1)
- ADAT1 (adenosine deaminase tRNA specific 1)
- CLPX (caseinolytic mitochondrial matrix peptidase chaperone subunit X)
- NUDT9 (nudix hydrolase 9)
- PFKL (phosphofructokinase, liver type)
- SOCS2 (suppressor of cytokine signaling 2)
- RXYLT1 (ribitol xylosyltransferase 1)
- GPER1 (G protein-coupled estrogen receptor 1)
- CCNF (cyclin F)
- SSBP2 (single stranded DNA binding protein 2)
- PLSCR3 (phospholipid scramblase 3)
- TRIM13 (tripartite motif containing 13)
- ZNF589 (zinc finger protein 589)
- JADE2 (jade family PHD finger 2)
- EDEM1 (ER degradation enhancing alpha-mannosidase like protein 1)
- ZNHIT6 (zinc finger HIT-type containing 6)
- DDX42 (DEAD-box helicase 42)
- MAD2L1 (mitotic arrest deficient 2 like 1)
- SIPA1L3 (signal induced proliferation associated 1 like 3)
- RFC5 (replication factor C subunit 5)
- BMS1 (BMS1 ribosome biogenesis factor)
- P2RX4 (purinergic receptor P2X 4)

Decreased expression (29):
CNDP2, TNFRSF21, VAT1, PCNA, PSMB8, DERA, EIF5, DHRS7, HMG20B, GNAS, IFRD2, TCTN1, PRPF4, HEATR1, GRN, PROS1, IPO13, RPP25, NRIP1, OXA1L, LOC124907782, CP, SPSB1, HDHD3, RSF1,
AUH, TNFSF15, C4BPB, CFI

Gene list: CRCGN011_HEPG2_24H:L06
hc yellow 4 1.25 um perturbation at 24 h in HEPG2 (Carcinogenome)
